# BRD-K98749544

Organism: Homo sapiens
Source: Harmonizome dataset LINCS L1000 CMAP Chemical Perturbation Consensus Signatures
Set type: small molecule perturbation
Association: gene-small molecule associations by differential expression of gene following small molecule perturbation
Measurement: gene expression by L1000 assay

Increased expression (316):
RPL30 DUSP14 PTTG1IP KRT83 PLXNB3 PTGER3 CHRNA3 EPN1 VWA7 SCARB1 GFRA3 UBE2A PSIP1 HSPB7 PDE8A DAPK1 PDE1B JAK3 NOL8 SRCAP WNT7A HMX1 GCM1 PSPN ISOC1
PRSS22 PNMA3 GJA3 MYO16 TAF4B OR3A3 LIMK2 SMC4 SMARCA5 IL4R BICD2 LOXL3 HABP4 GJC2 ARHGDIG SMCHD1 PRODH SLC13A4 MUC16 PRPH FAM182A RPLP0 SLC22A14 CBX2 CAB39
FANCE CLDN9 AAAS BMPR2 PTENP1 DRD5 DCTD SCAND2P BAHD1 NAAA CAMKV SH3GL3 CAND1 MYO1E TMEM40 MORN1 MRTFA ILF2 ODAD2 GPR107 INKA2 TGM5 GLO1 OVOL1 ROBO4
CYP1A1 WNK1 LY6E CAPRIN1 ITGA6 PDHX CCT2 CALCRL RPL18 SEMA3B CAMK2A PRKCG PADI3 PRRG3 CLDN17 MAPK8 NCR2 FEZ1 APH1A PHKG2 GHSR CASR CHAF1B WDR4 NCBP1
PIGZ FUT3 TLX2 TONSL UBE2D2 ZNF205 SAMD4B SLC18A3 MATN4 PPP2CA LRIG1 EMX1 TMED9 GDAP1L1 RFX2 MTDH FUT7 ETS1 RPS2 MUC5B PTPRU ZNF629 RGS10 TOM1L2 SLC27A6
KCNH4 RPS14 IFNA17 SLC6A11 PROP1 SLC9A3 GPC1 CYP46A1 GPR132 TOMM20 KCTD17 C1orf35 RASGRF1 ASAP1 SEMA4D ALS2CL OBSCN KMT2D RFX1 SLC13A3 LRRC41 MIA TREML2 GALR2 MOB3B
IL33R ALDH3B1 SLC26A6 NT5DC3 VAPB ZNF106 TJP1 NECTIN1 SEMA7A FLRT1 GLI1 BNIP2 GABRA5 GDPD3 UBR5 SNX27 CCNG1 BAG1 AKT1 NHERF4 RGS6 SYPL1 SLC22A8 NOD2 AQP2
B3GNT2 TMEM59L BRME1 AQP7 SLC25A5 WNT6 PDE6G SNAPC2 TMEM131L COPS8 RPL9 GUCA2A SULT1B1 CGB3 LGI2 MDFI GM2A SCN3B BAK1 TRAM2 SEMA4A GUCA1B MPPED1 TCAP SPTSSA
SIGLEC9 MAS1 PSKH1 RAB21 ERF ABCD1 BZW2 VDAC1 WASHC5 INPP5D ASRGL1 PRKDC KRT3 GP1BB TUT1 PGR SSTR4 EVX1 IHH STRN ATP10A CLIC4 PPP1R16B THEM6 TJP2
SLC6A14 AGER NFX1 CYTH3 TBC1D9B ABR FOXJ1 CTSD TAP2 SAMD14 HEATR1 HTR3A PDZD7 ITGB7 CRYGC NKX2-5 IFNW1 SMARCC1 RNF185 FANCC NFYA ELP1 PKIA BCL2L10 OSBPL9
GABPB1 U2AF1 ALOXE3 MGAT5 ARFGEF1 LIM2 CYP11B2 HNF1A THOC2 VGLL1 AMH ZNF814 PLPPR3 KRT9 GPR173 DNASE1L2 POM121L2 ATP6V0B PDCD1 CYCS PGBD5 STK17B MAPKBP1 CYP11A1 XPC
GRK1 RLBP1 CLDN11 TBX4 CALCB GRM2 PLP1 UBTD1 ADAM20 OR11A1 CYP19A1 ECPAS HNRNPA0 ZC3H13 MTR TAOK3 PLD1 TMEM143 CASS4 LDOC1 ARHGEF38 UNC93B1 ACTN2 AOPEP RPL27
NSG1 SIGMAR1 RAB9A GPR87 ONECUT1 IDE RDH8 ADRB3 DHRS9 B3GNT3 MFGE8 KCNG2 OR10H2 RPS3 NEUROG3 HAND2-AS1

Decreased expression (219):
RAB1B, KARS1, HMGN5, ZNF302, CROCCP3, NME1, PITX2, CCND1, RPH3AL, RAB13, CXCL2, RPL23AP7, PSMB6, FAM13A, LASP1, LYRM4, PTPN18, STX8, NRIP3, KLF11, CSF2, DNAJC28, FAM50B, EIF3L, LYRM1,
SYNJ2BP, IFT70A, CDC7, DPM3, MARCKS, PFDN5, PCLO, TEAD1, MLYCD, ABCC8, U2AF2, DENND2B, KRT12, EHHADH, GEMIN8, AIRIM, TCEAL1, FKBP9, ZNF410, LDLRAD4, RPL37A, ADAP2, IST1, S100A12, COA3,
ECHDC2, MRPL20, ASB8, TUBA1B, LINC00339, ZSCAN31, CD68, IL1B, SPATA7, EPPIN, ATP5ME, FAM114A1, THPO, UROD, ESRP2, CISD1, TNIP2, ALDH3A2, VPS51, GABRG2, FZD1, BTN3A2, WDR45, COX4I1, DALRD3,
JARID2, AGL, MYL12B, PTPN4, PLPP3, CNGB3, KLF9, SLC16A6, UBE2C, BRIX1, GSK3B, EIF3G, WDR13, GLB1L, PIN4, CYP3A4, SSX1, HTRA1, GHR, USE1, ARF3, KRAS, CYP4A11, HSPBP1, NSUN5,
KIF4A, JUP, MARCKSL1, MMACHC, THNSL1, MACROD1, UBE2Z, LINC00623, MMP8, SP140L, PIGV, EEF1A1, SPG7, TRPS1, FAM204A, GOT2, LHFPL6, PHF8, LCN2, TSN, METTL2B, ADAM7, PARL, SCRN3, SMARCD3,
RRAGB, ELMO3, ITGA1, DENR, HBB, KLF2, YARS2, GINS2, ECT2, BBS10, TPST2, PKIG, APEX2, SPATA6, NDUFB2, MAN2B1, S100A13, RRP8, CPB1, ACKR5, VPS35L, ZNF580, TERF2, ACADSB, SERPINB1,
BANF1, GRWD1, CD63, ATG4B, MTERF1, VAMP4, WDFY3, G0S2, GNG11, PARK7, NOL10, PCGF1, GPN1, HSBP1, PAIP1, ZBTB6, RNPS1, GTF2E2, CXCL14, TBL3, FAM193B, SF3A3, CCL4, KCNJ3, SATB1,
MMP27, PDE2A, SCGN, NOVA1, GRM8, WWP1, SMUG1, FZD7, C3AR1, PPFIA1, CTBP1, SALL1, TIMM8A, NMU, RUBCNL, GSTO1, NUP62, SOCS6, DACT1, DCAF8, CHRD, CIAO3, COX16, TRIM3, NDRG2,
CCNI, CERT1, NDRG3, PEF1, BBX, CUL5, CXXC4, SRRD, NIPAL3, METTL18, WDR45B, DERL2, FPR1, BRINP1, QSOX1, CD302, BTN3A3, CDKN2AIP, CNOT9
